Gene set: CPC013 PC3 24H-BRD-A84102390-10.0
Species: Homo sapiens
Database: Enrichr library LINCS L1000 Chem Pert
Set type: genes differentially expressed after treatment with a drug or compound
Resource: https://clue.io/

Up-regulated or higher (15):
- APOA1 (apolipoprotein A1)
- ARL6IP4 (ARF like GTPase 6 interacting protein 4)
- ASMT (acetylserotonin O-methyltransferase)
- ATP5PO (ATP synthase peripheral stalk subunit OSCP)
- ATP6V0E1 (ATPase H+ transporting V0 subunit e1)
- C6orf62 (chromosome 6 open reading frame 62)
- CASP10 (caspase 10)
- CD6 (CD6 molecule)
- DCAF11 (DDB1 and CUL4 associated factor 11)
- EPS15 (epidermal growth factor receptor pathway substrate 15)
- IGFBP1 (insulin like growth factor binding protein 1)
- IGFBP2 (insulin like growth factor binding protein 2)
- PDIA6 (protein disulfide isomerase family A member 6)
- PXN (paxillin)
- UTP25 (UTP25 small subunit processome component)

Down-regulated or lower (2):
PLEKHH3, PCBD1
